BA-38-MT25_10uM
Homo sapiens, Harmonizome dataset NIBR DRUG-seq U2OS MoA Box Gene Expression Profiles

Dose=10uM, (2R)-3-[4-[(E)-3-[4-[(2-ethyl-5,7-dimethylpyrazolo[1,5-a]pyrimidin-3-yl)methyl]phenyl]prop-2-enyl]piperazin-1-yl]propane-1,2-diol (Novartis, 68378925)

Link: https://pubchem.ncbi.nlm.nih.gov/compound/68378925
Set type: drug perturbation
Association: gene-drug perturbation associations by differential expression of gene following drug perturbation
Measurement: gene expression by RNA-seq

Increased expression (2):
RPL31 C1QL2
